Organism: Homo sapiens
Source: Enrichr library LINCS L1000 Chem Pert
Set type: genes differentially expressed after treatment with a drug or compound
Resource: https://clue.io/

Up-regulated or higher (43):
ABCC3, APBA3, APLNR, APOBEC3A, APOBEC3B, ARHGAP19, ARHGAP26, BBS4, CCDC144A, COX7C, CUL4B, CYP1A2, DCAF11, DCHS2, DOCK6, EDA, FOXJ1, G3BP2, GUCY1B2, HNRNPA3, IDH3B, IDH3G, IFT81, IGSF3, IL22RA1,
JUN, KIAA0319L, LAPTM5, MFNG, NKAPD1, NOS2, NOTCH2, NOX1, NPHP4, NR3C1, NR3C2, NSUN6, PLS1, PTMA, RAB3GAP2, SMARCA4, TLK1, TMEM97

Down-regulated or lower (190):
ABCA1, ABCA5, ABCA6, ABCD2, ABCF1, ACAA1, ACADL, ADAM22, ADAM23, ADAMTS7, AICDA, ALDH9A1, ALDOA, ALX3, AMACR, AMDHD2, ANGPTL2, APOBR, ARHGAP25, ARHGAP35, ARID4B, ARID5B, ARIH2, ARL4D, ARL6IP1,
ARPC2, ARSD, ASIC2, ATG9A, ATP2C1, ATP8B4, ATXN7L1, AURKA, BAHCC1, BAIAP2, BBIP1, BCLAF1, BHLHE40, BNIP3L, BSPRY, BTG3, C3, CA4, CACNA1I, CACNB2, CALU, CARMIL1, CASKIN2, CASP3, CASP6,
CAV1, CCHCR1, CCL18, CCL5, CCN2, CCR2, CCR9, CD84, CDC40, CENPC, CHIC2, CHRNA5, CLEC16A, CLEC1B, COL10A1, COL8A1, COL9A2, CRB1, CREB3L1, CREBL2, CTF1, CTNND1, CTRL, CTSD, CTSE,
CTTN, CWH43, CYLD, CYP27B1, DBI, DCAF8, DDIT4, DDOST, DDX4, DEGS1, DHRS2, DICER1, DIP2C, DMAC2L, DNAL4, DOC2B, DPYSL3, DVL3, EDA2R, EDNRB, EGFR, EIF1AX, EIF1AY, ELF5, EML3,
EVL, FAM149B1, FASN, FBXO11, FGFR1, FNBP1, FOXC2, FTCD, FUT3, GAL, GATA1, GJB1, GNPDA1, GOLGA2, GUCA1A, HAND2, HAS1, HDAC6, HEBP1, HEMK1, HFE, HHEX, HLA-C, HLF, HLTF,
HOXD10, HS3ST1, HSD17B11, HSP90AB1, ICAM3, IGHM, IQSEC3, JMJD6, JPT2, KIF14, KLHL21, KPNB1, KXD1, L1CAM, LAMB4, LDLRAD4, LIPA, LPGAT1, MAP3K4, MAPKAPK2, MVB12B, NNT, NPEPL1, NPR1, NPRL3,
NQO2, NUS1P3, NUSAP1, OXCT1, P4HTM, PAXBP1, PCM1, PLCB3, PLSCR3, PLSCR4, PLXNA1, PPIL2, PPP1R14B, PSMD10, RAB3GAP1, RECK, REEP4, RFC2, RFX5, RPL18, SESN1, SH3BP5, SKIC2, SLC19A4P, SLC25A14,
SLC3A2, SMNDC1, SOX11, STAT5B, TASOR2, TCERG1, TMCO1, TMT1A, TSR3, ZNF451, ZNF586, ZNF783, ZNF79, ZNHIT2, ZNHIT6

Set: CPC020 HT29 6H-mitoxantrone dihydrochloride-10.0
